# glafenine-7418

Organism: Homo sapiens
Source: Harmonizome dataset CMAP Signatures of Differentially Expressed Genes for Small Molecules
Set type: small molecule perturbation
Association: gene-small molecule associations by differential expression of gene following small molecule perturbation
Measurement: gene expression by microarray

Increased expression (100):
- PILRB (paired immunoglobin like type 2 receptor beta)
- FUT4 (fucosyltransferase 4)
- EGR1 (early growth response 1)
- KDM5A (lysine demethylase 5A)
- RASSF8 (Ras association domain family member 8)
- ARVCF (ARVCF delta catenin family member)
- MAST3 (microtubule associated serine/threonine kinase 3)
- RIBC2 (RIB43A domain with coiled-coils 2)
- BTRC (beta-transducin repeat containing E3 ubiquitin protein ligase)
- RPL7 (ribosomal protein L7)
- RNFT2 (ring finger protein, transmembrane 2)
- IDH3G (isocitrate dehydrogenase (NAD(+)) 3 non-catalytic subunit gamma)
- GMPR (guanosine monophosphate reductase)
- TTC9 (tetratricopeptide repeat domain 9)
- FER1L4 (fer-1 like family member 4 (pseudogene))
- IDS (iduronate 2-sulfatase)
- ASIC1 (acid sensing ion channel subunit 1)
- SLC26A2 (solute carrier family 26 member 2)
- PIGQ (phosphatidylinositol glycan anchor biosynthesis class Q)
- DST (dystonin)
- CYP26A1 (cytochrome P450 family 26 subfamily A member 1)
- CRYBG2 (crystallin beta-gamma domain containing 2)
- PRMT2 (protein arginine methyltransferase 2)
- RELB (RELB proto-oncogene, NF-kB subunit)
- SPSB3 (splA/ryanodine receptor domain and SOCS box containing 3)
- ARL4C (ARF like GTPase 4C)
- SIRT3 (sirtuin 3)
- VDR (vitamin D receptor)
- KRT8 (keratin 8)
- LOC730101 (uncharacterized LOC730101)
- DHRS2 (dehydrogenase/reductase 2)
- ALDH3B1 (aldehyde dehydrogenase 3 family member B1)
- SLC7A11 (solute carrier family 7 member 11)
- MAN1C1 (mannosidase alpha class 1C member 1)
- GOLGA2 (golgin A2)
- POMT2 (protein O-mannosyltransferase 2)
- MIA2 (MIA SH3 domain ER export factor 2)
- IL1RN (interleukin 1 receptor antagonist)
- RANBP3 (RAN binding protein 3)
- E2F4 (E2F transcription factor 4)
- RPS4Y1 (ribosomal protein S4 Y-linked 1)
- PTN (pleiotrophin)
- COL8A1 (collagen type VIII alpha 1 chain)
- CA12 (carbonic anhydrase 12)
- DCT (dopachrome tautomerase)
- HSPG2 (heparan sulfate proteoglycan 2)
- FSTL3 (follistatin like 3)
- EIF4G2 (eukaryotic translation initiation factor 4 gamma 2)
- ELP6 (elongator acetyltransferase complex subunit 6)
- CDHR2 (cadherin related family member 2)
- WIPI1 (WD repeat domain, phosphoinositide interacting 1)
- KAZN (kazrin, periplakin interacting protein)
- CEP350 (centrosomal protein 350)
- REPS1 (RALBP1 associated Eps domain containing 1)
- KIAA0319L (KIAA0319 like)
- SRC (SRC proto-oncogene, non-receptor tyrosine kinase)
- FLT4 (fms related receptor tyrosine kinase 4)
- CTAGE9 (CTAGE family member 9)
- CLDN1 (claudin 1)
- ZNF204P (zinc finger protein 204, pseudogene)
- UNC119 (unc-119 lipid binding chaperone)
- SFI1 (SFI1 centrin binding protein)
- OTUD3 (OTU deubiquitinase 3)
- THNSL1 (threonine synthase like 1)
- POFUT1 (protein O-fucosyltransferase 1)
- ACTL8 (actin like 8)
- KIF3C (kinesin family member 3C)
- NF1 (neurofibromin 1)
- MECP2 (methyl-CpG binding protein 2)
- USP20 (ubiquitin specific peptidase 20)
- FCMR (Fc mu receptor)
- RBKS (ribokinase)
- CLMN (calmin)
- IL4R (interleukin 4 receptor)
- PPP2R3A (protein phosphatase 2 regulatory subunit B''alpha)
- RMND5B (required for meiotic nuclear division 5 homolog B)
- PSKH1 (protein serine kinase H1)
- DDX11 (DEAD/H-box helicase 11)
- KLF3 (KLF transcription factor 3)
- KCNMA1 (potassium calcium-activated channel subfamily M alpha 1)
- MTERF4 (mitochondrial transcription termination factor 4)
- FUT6 (fucosyltransferase 6)
- PDLIM5 (PDZ and LIM domain 5)
- ZNF609 (zinc finger protein 609)
- MAGOH2P (mago homolog 2, pseudogene)
- TNKS (tankyrase)
- SLC8B1 (solute carrier family 8 member B1)
- UPF3A (UPF3A regulator of nonsense mediated mRNA decay)
- TMEM63A (transmembrane protein 63A)
- MTOR (mechanistic target of rapamycin kinase)
- ZDHHC11 (zDHHC palmitoyltransferase 11)
- PPFIA3 (PPFI scaffold protein A3)
- AKAP11 (A-kinase anchoring protein 11)
- ZNF571 (zinc finger protein 571)
- HSD17B14 (hydroxysteroid 17-beta dehydrogenase 14)
- ELL2 (elongation factor for RNA polymerase II 2)
- CEACAM5 (CEA cell adhesion molecule 5)
- PLCG2 (phospholipase C gamma 2)
- SETD4 (SET domain containing 4)
- TLE2 (TLE family member 2, transcriptional corepressor)

Decreased expression (98):
ALPK1, AP1S1, AP5S1, APH1A, ARHGDIB, ARL15, ASPSCR1, ATAD5, BAX, BLOC1S1, CCDC9, CCNL2, CEBPA, CGREF1, CILK1, COL9A2, CTNNBIP1, DEAF1, DHX16, DRC4, DYNC2I1, ETAA1, EXOC5, FA2H, FANCC,
FBXL15, FBXW7, FKBP5, FRS2, GAREM1, GJA1, GNA13, GNE, GPR27, GTF2I, HIRA, HMBOX1, HP1BP3, HSD17B1, ID1, ID2, ID3, IL17RA, INSIG1, IPO8, IRF9, LINC00115, LRCH1, LRFN3, LRRC37A2,
MACROH2A2, MAP3K2, METTL25B, MMP9, NBAS, NUBPL, PADI2, PAFAH1B2, PALS2, PDZRN3, PFDN6, PPP1R3C, PRRG4, PUS7L, PYCR3, RAB11FIP5, RAB32, RNF121, RNF126P1, RPAP1, RPL23AP32, SCML2, SGK1, SH2D4A, SIDT1,
SLC17A5, SLC2A8, SNORA21, SUZ12P1, TBC1D17, TESK1, TFAP4, THRAP3, TPCN1, TRIM25, TUBA3C, WDR5B, WDR76, XYLT2, ZKSCAN3, ZNF248, ZNF286A, ZNF428, ZNF480, ZNF586, ZNF7, ZNF8, ZNF813
